# Gallic acid_CHP-212

Organism: Homo sapiens
Source: Harmonizome dataset Tahoe Therapeutics Tahoe 100M Perturbation Atlas
Set type: drug perturbation
Association: gene-drug perturbation associations by differential expression of gene following drug perturbation
Measurement: gene expression by RNA-seq

Gallic acid perturbation in CHP-212 cell line (Tahoe Therapeutics)

Increased expression (100):
- MYCN (MYCN proto-oncogene, bHLH transcription factor)
- NALF1 (NALCN channel auxiliary factor 1)
- LRFN5 (leucine rich repeat and fibronectin type III domain containing 5)
- ANTXR1 (ANTXR cell adhesion molecule 1)
- TRIO (trio Rho guanine nucleotide exchange factor)
- TPST1 (tyrosylprotein sulfotransferase 1)
- PTPRD (protein tyrosine phosphatase receptor type D)
- EXT1 (exostosin glycosyltransferase 1)
- LSAMP (limbic system associated membrane protein)
- SOS1 (SOS Ras/Rac guanine nucleotide exchange factor 1)
- LGR5 (leucine rich repeat containing G protein-coupled receptor 5)
- ITPRID2 (ITPR interacting domain containing 2)
- TENM4 (teneurin transmembrane protein 4)
- PLAT (plasminogen activator, tissue type)
- PDE10A (phosphodiesterase 10A)
- FMN1 (formin 1)
- THSD4 (thrombospondin type 1 domain containing 4)
- CEMIP (cell migration inducing hyaluronidase 1)
- ZBTB20 (zinc finger and BTB domain containing 20)
- RNF213 (ring finger protein 213)
- SPTBN1 (spectrin beta, non-erythrocytic 1)
- RUNX1T1 (RUNX1 partner transcriptional co-repressor 1)
- ARHGAP9 (Rho GTPase activating protein 9)
- HNRNPA1 (heterogeneous nuclear ribonucleoprotein A1)
- DNMBP (dynamin binding protein)
- KLHL13 (kelch like family member 13)
- HSPA8 (heat shock protein family A (Hsp70) member 8)
- EEF2 (eukaryotic translation elongation factor 2)
- IGF1R (insulin like growth factor 1 receptor)
- NRG1 (neuregulin 1)
- AKAP12 (A-kinase anchoring protein 12)
- APP (amyloid beta precursor protein)
- ST6GALNAC3 (ST6 N-acetylgalactosaminide alpha-2,6-sialyltransferase 3)
- NPM1 (nucleophosmin 1)
- PACS1 (phosphofurin acidic cluster sorting protein 1)
- RASSF8 (Ras association domain family member 8)
- PTEN (phosphatase and tensin homolog)
- PLEKHA5 (pleckstrin homology domain containing A5)
- NPAS2 (neuronal PAS domain protein 2)
- TCF7L2 (transcription factor 7 like 2)
- DYNC1H1 (dynein cytoplasmic 1 heavy chain 1)
- SLITRK6 (SLIT and NTRK like family member 6)
- SH3PXD2B (SH3 and PX domains 2B)
- SYT1 (synaptotagmin 1)
- PTPRE (protein tyrosine phosphatase receptor type E)
- MSI2 (musashi RNA binding protein 2)
- GREM2 (gremlin 2, DAN family BMP antagonist)
- RPL4 (ribosomal protein L4)
- ADGRG6 (adhesion G protein-coupled receptor G6)
- MAP3K1 (mitogen-activated protein kinase kinase kinase 1)
- CDH10 (cadherin 10)
- RBMS3 (RNA binding motif single stranded interacting protein 3)
- ZFC3H1 (zinc finger C3H1-type containing)
- PDE4D (phosphodiesterase 4D)
- ANGPT1 (angiopoietin 1)
- TEAD1 (TEA domain transcription factor 1)
- HSP90AB1 (heat shock protein 90 alpha family class B member 1)
- SIK2 (salt inducible kinase 2)
- PDE3A (phosphodiesterase 3A)
- CACNA2D1 (calcium voltage-gated channel auxiliary subunit alpha2delta 1)
- ANKS1A (ankyrin repeat and sterile alpha motif domain containing 1A)
- FNDC3B (fibronectin type III domain containing 3B)
- HIVEP2 (HIVEP zinc finger 2)
- SMAD3 (SMAD family member 3)
- AMOTL1 (angiomotin like 1)
- DSCAM (DS cell adhesion molecule)
- PLPP1 (phospholipid phosphatase 1)
- PCBP3 (poly(rC) binding protein 3)
- EEF1A1 (eukaryotic translation elongation factor 1 alpha 1)
- EIF4A1 (eukaryotic translation initiation factor 4A1)
- MBNL2 (muscleblind like splicing regulator 2)
- AHR (aryl hydrocarbon receptor)
- ZEB1 (zinc finger E-box binding homeobox 1)
- RAD51B (RAD51 paralog B)
- LRBA (LPS responsive beige-like anchor protein)
- STAT1 (signal transducer and activator of transcription 1)
- ATXN10 (ataxin 10)
- CREB3L2 (cAMP responsive element binding protein 3 like 2)
- AOPEP (aminopeptidase O (putative))
- ADAMTS9 (ADAM metallopeptidase with thrombospondin type 1 motif 9)
- MICU3 (mitochondrial calcium uptake 3)
- DGKH (diacylglycerol kinase eta)
- MACF1 (microtubule actin crosslinking factor 1)
- CHD9 (chromodomain helicase DNA binding protein 9)
- TRPS1 (transcriptional repressor GATA binding 1)
- MAP1B (microtubule associated protein 1B)
- MYH9 (myosin heavy chain 9)
- PTPRM (protein tyrosine phosphatase receptor type M)
- AHNAK (AHNAK nucleoprotein)
- CEMIP2 (cell migration inducing hyaluronidase 2)
- GSE1 (Gse1 coiled-coil protein)
- DNAJC5 (DnaJ heat shock protein family (Hsp40) member C5)
- DST (dystonin)
- CTNNB1 (catenin beta 1)
- PCNX1 (pecanex 1)
- STXBP5 (syntaxin binding protein 5)
- COL4A1 (collagen type IV alpha 1 chain)
- COL4A5 (collagen type IV alpha 5 chain)
- ITGA2 (integrin subunit alpha 2)
- GAB2 (GRB2 associated binding protein 2)

Decreased expression (100):
IGF2, DDX1, GAPDH, RPS6, PTMA, VIM, VCL, RPL35A, TMSB10, ZSWIM6, RPLP1, NDRG1, HSP90B1, RPL34, FTL, TPT1, RPL23, RBPJ, RPL38, GOLGA4, P4HB, HSPA5, RPL19, EGR1, ARIH1,
PABPC1, RPL32, RPS19, HSP90AA1, RPS15, IER3, RPS24, RPL31, WDR45B, LMNA, RPL36, TIMP2, CALD1, MEIS2, NUCKS1, ZCCHC7, SLC16A3, RPS29, INTS6, STXBP4, RAB7A, PPM1D, SQSTM1, DCAF7, CANX,
RPS11, TLE4, LUC7L3, UBE2B, RPL9, ARID4B, SCD, RPS25, HELZ, MBNL1, B2M, LINGO2, RTN4, NME2, MARCKS, RPLP0, HERC4, SEC31A, MYO1E, PDLIM5, S100A9, ROBO2, RPS21, CCND1, ACTR3,
RPS8, ANKRD12, RNMT, RPL36A, DDX56, PFKFB4, SETD5, RPL37A, S100A6, NAP1L1, YWHAB, JPT1, IGFBP3, VDAC1, ERO1A, RSRC2, KMT2E, SCAF11, LIMA1, DSTN, TPM4, MKLN1, NPEPPS, RPS16, RPL13A
